# BRD-K41557448_-666_A375_6.0_h_10.0_um

Organism: Homo sapiens
Source: Harmonizome dataset LINCS L1000 CMAP Signatures of Differentially Expressed Genes for Small Molecules
Set type: small molecule perturbation
Association: gene-small molecule associations by differential expression of gene following small molecule perturbation
Measurement: gene expression by L1000 assay

Increased expression (20):
GIMAP6 PECAM1 1060P11.3 CHAC1 GNAS CSTA CXCL11 HBB OLFM4 CCR2 KRT15 TFF1 CHI3L1 TRD CFD ALDH1A1 RTN1 KCNJ2 TPD52L1 WDR7

Decreased expression (13):
- ACTA2 (actin alpha 2, smooth muscle)
- ADD3 (adducin 3)
- CADM1 (cell adhesion molecule 1)
- CDC45 (cell division cycle 45)
- CEMIP2 (cell migration inducing hyaluronidase 2)
- DEFB1 (defensin beta 1)
- IGFBP3 (insulin like growth factor binding protein 3)
- IL1B (interleukin 1 beta)
- NVL (nuclear VCP like)
- THBS1 (thrombospondin 1)
- TIPARP (TCDD inducible poly(ADP-ribose) polymerase)
- TPSAB1 (tryptase alpha/beta 1)
- TPSB2 (tryptase beta 2)
